Organism: Homo sapiens
Source: Enrichr library LINCS L1000 Chem Pert
Set type: genes differentially expressed after treatment with a drug or compound
Resource: https://clue.io/

Up-regulated or higher (47):
ABHD2, APLNR, APMAP, AQP1, ASRGL1, BAG3, BSPRY, C11orf71, C5, C6orf62, CCL25, CCL5, CDC14B, CENPC, CENPS, COG7, COL1A1, CYB5B, DICER1, DNTTIP2, EDA, EHMT1, EML3, EP300, H2AC11,
HSP90B1, LAMB1, MNAT1, MPC2, NREP, NRG1, NUCB2, PRELP, PTK2B, RAI14, SLC27A3, SLC35A1, SLC4A5, SLC5A6, SQOR, STX1A, SYNGR3, TCERG1, TIMP2, UBQLN2, ZNF586, ZWILCH

Down-regulated or lower (29):
- EIF5A (eukaryotic translation initiation factor 5A)
- KIF18B (kinesin family member 18B)
- AIMP2 (aminoacyl tRNA synthetase complex interacting multifunctional protein 2)
- PKLR (pyruvate kinase L/R)
- IGFBP6 (insulin like growth factor binding protein 6)
- CLEC16A (C-type lectin domain containing 16A)
- WSB2 (WD repeat and SOCS box containing 2)
- MAPKAPK2 (MAPK activated protein kinase 2)
- ARHGAP33 (Rho GTPase activating protein 33)
- AKT1 (AKT serine/threonine kinase 1)
- CLEC1B (C-type lectin domain family 1 member B)
- TP53BP1 (tumor protein p53 binding protein 1)
- APOA1 (apolipoprotein A1)
- HBB (hemoglobin subunit beta)
- ARMH3 (armadillo like helical domain containing 3)
- SIKE1 (suppressor of IKBKE 1)
- ALDOA (aldolase, fructose-bisphosphate A)
- GPAA1 (glycosylphosphatidylinositol anchor attachment 1)
- B4GALT7 (beta-1,4-galactosyltransferase 7)
- CLOCK (clock circadian regulator)
- H2AC16 (H2A clustered histone 16)
- FOXM1 (forkhead box M1)
- CDKN2D (cyclin dependent kinase inhibitor 2D)
- SOX11 (SRY-box transcription factor 11)
- LINC01565 (long independently transcribed non-coding RNA 1565)
- SGF29 (SAGA complex associated factor 29)
- RPL18 (ribosomal protein L18)
- COX7C (cytochrome c oxidase subunit 7C)
- FAT1 (FAT atypical cadherin 1)

Set: CPC006 HEC108 6H-b675700.cdx-0.04
